Gene set: BRD-K26809097
Species: Homo sapiens
Database: Harmonizome dataset LINCS L1000 CMAP Chemical Perturbation Consensus Signatures
Set type: small molecule perturbation
Association: gene-small molecule associations by differential expression of gene following small molecule perturbation
Measurement: gene expression by L1000 assay

Increased expression (291):
NECTIN2 POMT2 LYPD3 PCDHB6 TMEM127 CIRBP HOXC13 OVOL1 KIF5C DISC1 PCDHB13 TREX2 RPS9 SPINT3 AKT1 SLC35H1 PODXL2 IDUA EFNB3 CCDC92 TNP1 CDK5R1 ZNF586 TNN IL36RN
PRKCG ACTL7A KLK13 SFMBT1 BAIAP2 EEF1D PDGFB DNPEP CRIP2 TGM3 FGF18 H1-1 BUD23 GRIK5 SOX21 ARHGEF11 TPSD1 ADAM29 PRPF19 ERF PCDHB3 PFKFB1 AGPAT2 MALL CATSPERZ
LRRC20 CIB2 CRCT1 SLURP1 CES1 MTHFSD CACFD1 SLC10A3 LCN1 TFF1 SLIT1 CARD14 TSEN34 ATG3 TSPAN14 TGM1 CIDEA PMVK ADGRG1 NSMF RAB11B FGF21 ARR3 TGM5 KLK14
PEX2 MRPL41 FMNL1 ANGPTL8 CASZ1 CPTP GNPDA1 IVL MAL PSORS1C2 FNDC11 COL9A1 SLC12A4 PCDHB11 EPPK1 SLC68A1 CDH18 RECQL5 CLUL1 CASKIN2 PCDHGA9 CTSD TRAPPC8 WDR62 MCL1
S100G PARN ASIP DEFB4A NAB1 ZNF821 SERINC3 PYGO1 WNT11 CDSN SLC67A1 GOLM1 NEFH AQP7 TMEM222 U2AF1 BTNL8 UNC119 NOP53 CCDC70 ALDH4A1 PRM1 LGI2 C4BPB RARG
RAB5IF PRRG3 GPAA1 ZBTB7B NKX3-1 HIF1AN TSSK2 ATXN7L1 RBMXL2 RAB11FIP5 DPYSL2 KIF21B RPL11 TGFBI ARF5 PADI1 HTR7 ZNF8 PRKAG1 IL36A PCDHA6 LRRC3 PTGES ATP6AP1 NUAK1
CHPF SAMD4B HYAL4 IGFLR1 ALOX12 MOSPD3 TUBA3D SPTBN2 PCDHB12 DOLPP1 SYNGR4 EMD MAGEL2 CUX2 SLC25A30 PSAP SOD3 DHX34 TOLLIP GPM6B RBFOX1 TEX28 RAMP2 PRDM8 CIDEC
COL17A1 CPA4 RHOD PRSS21 CSF3 IGF2-AS ZSCAN2 ZNF428 GAS2 SYMPK ARFRP1 CLASRP AANAT PRM2 GJA8 ANKRD40 MMP19 ADGRB1 PCDH1 GLB1 PRR36 BTN2A3P TOP6BL VAX2 ERG28
IGF1 MBL1P HSPBAP1 CLDN9 OR1A1 IL17RC SLC6A11 EGR2 NOVA2 MATN3 CELP TMEM208 ERVMER34-1 S1PR4 YIPF3 ROS1 SPCS3 SEMA4F ACSBG2 NDOR1 OXT PTPN2 GPR137B RAMP3 DNAJB12
FZD8 CAMK1D GLRA2 PLXNA3 PLD2 IDH3G THBS1 DMC1 PNMA3 CST3 BAG1 PPRC1 CBX2 PRR34 FOXD2 ALOXE3 MAGEA1 SPRR2B NOS3 NAALAD2 MAPK8IP2 ATP6V0B NEUROG1 RAB40C CLDN18
MYO19 RAP1B LTBP4 MAP3K10 FAM215A TYMP CRYGC ACR NPFFR1 RPGRIP1 BABAM2 RTN1 ABCD1 SLC22A7 SCNN1D ACTL7B CYTH3 TMEM151B MPDZ ALLC ITPKC TRMT61A SLC35C1 ADGRL1 ABCA12
NADK LTB4R PYY2 CYTH2 NAA10 DGAT1 PDE6G MCMBP DKKL1 URM1 ZNF212 GRK1 GHSR ANXA5 EMX1 SCNN1B

Decreased expression (232):
ANKRD6, ARHGAP22, ABCB7, CDC27, DENND4A, UNC5C, MTM1, MINAR1, CXCL10, GCLM, APOC1, IKZF2, MAPK1, IFIH1, ANKRD13C-DT, NEU3, MACROH2A1, SCARF1, ZNF85, DMD, AMPD3, RBL2, TEX15, SPTA1, CSF3R,
GCLC, TRIM24, GSAP, LNPEP, NR3C2, NUP133, ATG10, LHPP, TPCN1, BCKDHB, ARHGEF6, TOPORS, NECAP2, RANBP10, WRAP73, LPAR3, VPS33B, UBR2, DCAF13, PLAAT4, CES3, NID2, NSMCE4A, TLR1, HIPK3,
CDKL1, SATB1, CSF1, WDR59, TTLL7, DPY19L2P2, PIN4, ZNF254, AMT, MELK, KIF4A, TSHR, ARMCX2, AQR, ERMAP, DRD1, MINPP1, TCEAL1, SLC27A6, GYPA, APIP, PTPN22, TULP3, EXT2, IFFO1,
NPAS3, CEP350, SP100, LINC02249, GSPT2, PAXBP1, ADAMDEC1, PCLAF, CAB39L, GJA1, APOOL, MAPK14, CDKL3, DOCK9, DEPTOR, FOXE1, ZNF273, NAA15, EDEM3, XAF1, ATF7IP, APOBEC3B, ZNF22, FNDC3B, USP9X,
CDH1, PTTG1, DDO, IKBKB, ZC3HAV1, GSTM4, LMOD1, ZNF93, KLHL9, PRC1, ARMCX1, ALOX5AP, DIPK1A, PPME1, NIPAL3, ARHGEF7, ATP8B4, RPRD1A, ITPR1, THOC2, PTPRC, RAD21, MAPK10, CEP170, GABPA,
MORC4, FYB1, SLC23A2, H2AX, RUFY3, ZSCAN32, KCNH2, RFC4, RHCE, FCHSD2, HDHD5, M6PR, POFUT2, CUL4A, TIAL1, TBC1D8B, LINC00339, TOP2A, DDX47, KLHL3, NUP205, H1-6, TSPOAP1, PPP1R3C, RGS16,
ATG14, CCL14, DNASE2B, PTPN4, FAIM, GLRB, LRRC14, ITGA4, VEGFC, KCTD3, USO1, ZNF74, MLLT3, USP18, PHKA1, MFHAS1, MORF4L2, TBC1D31, USP15, PPFIA1, NAXD, KCNJ16, MALT1, RRAGB, GBE1,
MYOC, SMG8, DRC9, DEPDC1, DLG1, MUC7, CSTF2, HMGB1, MAN2A2, ERCC6L, TCEAL9, CCDC81, VLDLR, FLI1, PRAMEF10, PCID2, PLAC1, OGFRL1, DNM1L, LPXN, SETMAR, PIK3R1, PCBP2, ASIC1, GNA12,
C2CD3, TFDP1, KIF20A, GALK2, RSAD2, TASOR2, TREM2, CYSLTR2, MEFV, LRRC37A4P, RASA2, SOCS6, EGLN1, CRKL, NT5E, PRPF18, SLC16A2, CD33, CLCA4, PTGDR2, CDKN2A, RUNX2, TRAPPC11, TMEM231, GNPAT,
TRIM23, JAKMIP2, PPP2R5E, LDHB, JCAD, KAT2B, CCNB1
